# fipexide-5737

Organism: Homo sapiens
Source: Harmonizome dataset CMAP Signatures of Differentially Expressed Genes for Small Molecules
Set type: small molecule perturbation
Association: gene-small molecule associations by differential expression of gene following small molecule perturbation
Measurement: gene expression by microarray

Increased expression (99):
AIF1, ARID5A, ARNT, ARVCF, ATP9B, ATXN7L1, BMP7, CACNG1, CD4, CELSR2, CIC, CLBA1, COL9A3, CSF1, CSPG4, CTIF, CYP3A5, DDO, DNAI2, EFNA3, EGR1, ERAP1, EXOSC2, FBLN1, FGFR1,
FLOT1, FOXG1, GHRHR, GLP1R, GNAO1, GNAQ, GPC3, GPLD1, GPR17, GRK4, GRTP1, HAP1, IKZF1, KCNJ8, KCNK10, KCTD14, KIF5A, KLHL25, KRT34, LAMA4, LEFTY1, LHPP, LOX, MAPRE3, MAU2,
MEFV, MEP1B, MPPE1, MRPS18C, MST1L, MUC7, MVB12B, NDST1, NOS1AP, NR2E3, PDE4A, PELI2, PEX11A, PHEX, PIK3R1, PRDM2, PRKAR1B, RAB11B, RBMS2, RCN3, RGS4, SCN8A, SEL1L, SH3BP2, SIRT5,
SKP2, SLA, SLC11A1, SLC6A20, SMAD7, SNAPC4, SNCG, SOCS3, SPOCK2, SPTAN1, SRCAP, SSTR5, ST3GAL5, STMN4, SV2B, TBR1, TCF4, TOX, TP53I11, TRMT44, ZFPL1, ZNF3, ZNF334, ZSCAN18

Decreased expression (97):
ABHD18 ACTR3B AFAP1 ALG12 ALPK1 APLP1 ARL15 ASIC3 BTC CA8 CAPN5 CASP8AP2 CCDC186 CCNJL CD70 CDADC1 CDKN1A CDKN2D CDON CEMIP CENPO CGREF1 CHKB CIDEC CNGB3
CNNM4 COLGALT2 CPED1 CRYBA2 CXCL3 CYP27B1 CYP2B7P DCLRE1A DNAL4 DTX2 ERAP2 ERCC4 F3 FAM184A FANCC FGL1 FRS3 GDPD3 GRB7 H2BC14 H3C8 IFI6 IL20RA KCNS3 KRT31
LOC257152 LRFN3 LYL1 LYPD3 MAGEB2 MAGEF1 MANSC1 MAPK3 MILR1 MTA2 MVD MYL5 NALF1 NBEAL2 NLK NME5 OLFML2A PAIP2B PDGFRL PER3 PLCB3 PLEKHM2 PLEKHO1 PLEKHO2 PUS7L
PXMP4 RAB4B RNPEPL1 SCGB2A2 SECISBP2 SERPINI1 SETBP1 SLC35F6 SLC5A2 STEAP4 SULT4A1 TENM1 THRAP3 TMBIM1 TMSB15A TRIM45 UGT8 ZFP30 ZNF350 ZNF442 ZNF671 ZNF768
